Organism: Homo sapiens
Source: Harmonizome dataset CMAP Signatures of Differentially Expressed Genes for Small Molecules
Set type: small molecule perturbation
Association: gene-small molecule associations by differential expression of gene following small molecule perturbation
Measurement: gene expression by microarray

Increased expression (98):
ADAM5, ADPRH, ANGPT4, ARL3, ARVCF, BBLN, BIN1, BLTP1, CACFD1, CAMK4, CCDC88A, CD1E, CD53, CDK6, CEP250, CFAP74, CHRNA2, CHRNE, CORO2B, CSN1S1, CTRL, CUL3, DOK4, ECE1, EPHB2,
F12, FKRP, GAS7, GPATCH4, HFE, HIVEP3, HNRNPH1, HOXA11, HTR1F, IBSP, IRF8, ITIH2, JADE2, KALRN, KANSL3, KCNMA1, KIF1C, KLK13, LAT2, LEFTY1, LINC03124, MAPRE3, MASP2, MATCAP2, MEG3,
MLLT10, MNDA, MST1R, MYOZ3, MZF1, NOX1, NPTXR, NPY, PAWR, PDIA2, PLSCR2, PON3, PRODH2, PVR, PWAR5, RAB3B, RELN, RFPL1S, RFPL3, RGS14, SATB2, SCAMP1, SERPINB3, SGCD, SH2D3A,
SIRT5, SIT1, SLC17A7, SLC2A5, SLC30A3, SLC35D1, SLC49A3, SLC67A1-AS, STC1, STMN4, TBCD, TCF3, TENT5C, THY1, TM4SF1, TP63, TRD, USP22, WDR55, WDR59, WNT8B, ZFHX2, ZNF264

Decreased expression (99):
- CHST8 (carbohydrate sulfotransferase 8)
- TNFRSF8 (TNF receptor superfamily member 8)
- CHML (CHM like Rab escort protein)
- BMP15 (bone morphogenetic protein 15)
- PADI1 (peptidyl arginine deiminase 1)
- CLIP4 (CAP-Gly domain containing linker protein family member 4)
- ZNF136 (zinc finger protein 136)
- EPHA2 (EPH receptor A2)
- NUDT18 (nudix hydrolase 18)
- TRPV6 (transient receptor potential cation channel subfamily V member 6)
- ART1 (ADP-ribosyltransferase 1)
- C5AR2 (complement C5a receptor 2)
- PODNL1 (podocan like 1)
- CXADR (CXADR cell adhesion molecule)
- FKBP1B (FKBP prolyl isomerase 1B)
- GABRB2 (gamma-aminobutyric acid type A receptor subunit beta2)
- EN2 (engrailed homeobox 2)
- ARID3B (AT-rich interaction domain 3B)
- FKBP10 (FKBP prolyl isomerase 10)
- MAP2 (microtubule associated protein 2)
- DMTN (dematin actin binding protein)
- HS3ST3A1 (heparan sulfate-glucosamine 3-sulfotransferase 3A1)
- SPTBN2 (spectrin beta, non-erythrocytic 2)
- BAHCC1 (BAH domain and coiled-coil containing 1)
- CYP2B7P (cytochrome P450 family 2 subfamily B member 7, pseudogene)
- STEAP1 (STEAP family member 1)
- EFNA3 (ephrin A3)
- IL22 (interleukin 22)
- CYP17A1 (cytochrome P450 family 17 subfamily A member 1)
- LRRC20 (leucine rich repeat containing 20)
- TCTN2 (tectonic family member 2)
- GLS2 (glutaminase 2)
- GABRA2 (gamma-aminobutyric acid type A receptor subunit alpha2)
- LMX1B (LIM homeobox transcription factor 1 beta)
- CDH10 (cadherin 10)
- ACADS (acyl-CoA dehydrogenase short chain)
- ZNF768 (zinc finger protein 768)
- INO80D (INO80 complex subunit D)
- SIPA1 (signal-induced proliferation-associated 1)
- SLC16A10 (solute carrier family 16 member 10)
- ZNF205 (zinc finger protein 205)
- NOL12 (nucleolar protein 12)
- FAM131A (family with sequence similarity 131 member A)
- RWDD3 (RWD domain containing 3)
- PMCH (pro-melanin concentrating hormone)
- NDE1 (nudE neurodevelopment protein 1)
- ABL2 (ABL proto-oncogene 2, non-receptor tyrosine kinase)
- ARMCX2 (armadillo repeat containing X-linked 2)
- HERC6 (HECT and RLD domain containing E3 ubiquitin protein ligase family member 6)
- DNM3 (dynamin 3)
- ERCC6 (ERCC excision repair 6, chromatin remodeling factor)
- LRCH1 (leucine rich repeats and calponin homology domain containing 1)
- ENO3 (enolase 3)
- WLS (Wnt ligand secretion mediator)
- TTLL1 (TTL family tubulin polyglutamylase complex subunit L1)
- TESC (tescalcin)
- CD8A (CD8 subunit alpha)
- DGKE (diacylglycerol kinase epsilon)
- MMP3 (matrix metallopeptidase 3)
- VPS9D1 (VPS9 domain containing 1)
- SP1 (Sp1 transcription factor)
- RGCC (regulator of cell cycle)
- CALCOCO1 (calcium binding and coiled-coil domain 1)
- TH (tyrosine hydroxylase)
- ARHGDIG (Rho GDP dissociation inhibitor gamma)
- STRA6 (signaling receptor and transporter of retinol STRA6)
- AOC2 (amine oxidase copper containing 2)
- PRSS53 (serine protease 53)
- SLC47A1 (solute carrier family 47 member 1)
- ELOVL4 (ELOVL fatty acid elongase 4)
- DES (desmin)
- LTBP2 (latent transforming growth factor beta binding protein 2)
- AKR1B1 (aldo-keto reductase family 1 member B)
- ALS2CL (ALS2 C-terminal like)
- TMPRSS4 (transmembrane serine protease 4)
- RNF2 (ring finger protein 2)
- LZTS3 (leucine zipper tumor suppressor family member 3)
- NPFFR1 (neuropeptide FF receptor 1)
- CRLF1 (cytokine receptor like factor 1)
- HAND1 (heart and neural crest derivatives expressed 1)
- MAP4K2 (mitogen-activated protein kinase kinase kinase kinase 2)
- S100A2 (S100 calcium binding protein A2)
- MORN1 (MORN repeat containing 1)
- VIPR1 (vasoactive intestinal peptide receptor 1)
- LINC00597 (long independently transcribed non-coding RNA 597)
- FMOD (fibromodulin)
- ATAD3A (ATPase family AAA domain containing 3A)
- DNAI4 (dynein axonemal intermediate chain 4)
- LIG4 (DNA ligase 4)
- MPP3 (MAGUK p55 scaffold protein 3)
- SEMA4A (semaphorin 4A)
- RAB3D (RAB3D, member RAS oncogene family)
- SLC44A1 (solute carrier family 44 member 1)
- WDR25 (WD repeat domain 25)
- ZNF571 (zinc finger protein 571)
- ABCA12 (ATP binding cassette subfamily A member 12)
- NRGN (neurogranin)
- ERMAP (erythroblast membrane associated protein (Scianna blood group))
- CNR2 (cannabinoid receptor 2)

Gene set: 2,6-dimethylpiperidine-6049
